Organism: Homo sapiens
Source: Harmonizome dataset Tahoe Therapeutics Tahoe 100M Perturbation Atlas
Set type: drug perturbation
Association: gene-drug perturbation associations by differential expression of gene following drug perturbation
Measurement: gene expression by RNA-seq

Increased expression (100):
- TXNRD1 (thioredoxin reductase 1)
- AHNAK (AHNAK nucleoprotein)
- CTNND1 (catenin delta 1)
- DSCAM (DS cell adhesion molecule)
- ACTN4 (actinin alpha 4)
- OGA (O-GlcNAcase)
- SLC2A1 (solute carrier family 2 member 1)
- STK24 (serine/threonine kinase 24)
- HSP90AB1 (heat shock protein 90 alpha family class B member 1)
- KMT2C (lysine methyltransferase 2C)
- RAD21 (RAD21 cohesin complex component)
- RPL4 (ribosomal protein L4)
- NPM1 (nucleophosmin 1)
- GPRC5A (G protein-coupled receptor class C group 5 member A)
- ARHGEF12 (Rho guanine nucleotide exchange factor 12)
- RPL23 (ribosomal protein L23)
- BIRC6 (baculoviral IAP repeat containing 6)
- BCL2L1 (BCL2 like 1)
- PAN3 (poly(A) specific ribonuclease subunit PAN3)
- ITGB1 (integrin subunit beta 1)
- PICALM (phosphatidylinositol binding clathrin assembly protein)
- YWHAZ (tyrosine 3-monooxygenase/tryptophan 5-monooxygenase activation protein zeta)
- PTK2 (protein tyrosine kinase 2)
- PSME4 (proteasome activator subunit 4)
- PCBP2 (poly(rC) binding protein 2)
- WWC1 (WW and C2 domain containing 1)
- ZMYM2 (zinc finger MYM-type containing 2)
- RBM39 (RNA binding motif protein 39)
- CKAP5 (cytoskeleton associated protein 5)
- HYOU1 (hypoxia up-regulated 1)
- EEF1A1 (eukaryotic translation elongation factor 1 alpha 1)
- MYH9 (myosin heavy chain 9)
- ANKRD11 (ankyrin repeat domain 11)
- EIF4B (eukaryotic translation initiation factor 4B)
- COG5 (component of oligomeric golgi complex 5)
- NECTIN2 (nectin cell adhesion molecule 2)
- PPP6R3 (protein phosphatase 6 regulatory subunit 3)
- KDM6A (lysine demethylase 6A)
- ANXA11 (annexin A11)
- GCLC (glutamate-cysteine ligase catalytic subunit)
- MSN (moesin)
- HNRNPA2B1 (heterogeneous nuclear ribonucleoprotein A2/B1)
- SMAD3 (SMAD family member 3)
- RPS12 (ribosomal protein S12)
- ADAM17 (ADAM metallopeptidase domain 17)
- PUM2 (pumilio RNA binding family member 2)
- ESRP1 (epithelial splicing regulatory protein 1)
- FAM135A (family with sequence similarity 135 member A)
- RPL3 (ribosomal protein L3)
- PRRC2C (proline rich coiled-coil 2C)
- AFDN (afadin, adherens junction formation factor)
- TOP1 (DNA topoisomerase I)
- ATXN1 (ataxin 1)
- NF1 (neurofibromin 1)
- EIF3A (eukaryotic translation initiation factor 3 subunit A)
- RPS17 (ribosomal protein S17)
- PDIA4 (protein disulfide isomerase family A member 4)
- UBE2D3 (ubiquitin conjugating enzyme E2 D3)
- ADARB1 (adenosine deaminase RNA specific B1)
- SREK1 (splicing regulatory glutamic acid and lysine rich protein 1)
- TES (testin LIM domain protein)
- RPS3 (ribosomal protein S3)
- VMP1 (vacuole membrane protein 1)
- CHD7 (chromodomain helicase DNA binding protein 7)
- RB1CC1 (RB1 inducible coiled-coil 1)
- NIBAN2 (niban apoptosis regulator 2)
- JMJD1C (jumonji domain containing 1C)
- ANLN (anillin, actin binding protein)
- LUC7L3 (LUC7 like 3 pre-mRNA splicing factor)
- TPM3 (tropomyosin 3)
- GSK3B (glycogen synthase kinase 3 beta)
- CENPF (centromere protein F)
- MED13L (mediator complex subunit 13L)
- PTPN12 (protein tyrosine phosphatase non-receptor type 12)
- FAM91A1 (family with sequence similarity 91 member A1)
- SEPTIN9 (septin 9)
- ATAD2 (ATPase family AAA domain containing 2)
- TCEA1 (transcription elongation factor A1)
- RBM33 (RNA binding motif protein 33)
- ASAP2 (ArfGAP with SH3 domain, ankyrin repeat and PH domain 2)
- SBF2 (SET binding factor 2)
- CD46 (CD46 molecule)
- IPO7 (importin 7)
- NEK7 (NIMA related kinase 7)
- UBR4 (ubiquitin protein ligase E3 component n-recognin 4)
- TOP2A (DNA topoisomerase II alpha)
- USP34 (ubiquitin specific peptidase 34)
- ITGB4 (integrin subunit beta 4)
- TUFT1 (tuftelin 1)
- LCOR (ligand dependent nuclear receptor corepressor)
- VCL (vinculin)
- HUWE1 (HECT, UBA and WWE domain containing E3 ubiquitin protein ligase 1)
- LRBA (LPS responsive beige-like anchor protein)
- LATS2 (large tumor suppressor kinase 2)
- YWHAG (tyrosine 3-monooxygenase/tryptophan 5-monooxygenase activation protein gamma)
- ANKRD10 (ankyrin repeat domain 10)
- RNF145 (ring finger protein 145)
- ARHGAP23 (Rho GTPase activating protein 23)
- AGRN (agrin)
- CDC42BPA (CDC42 binding protein kinase alpha)

Decreased expression (100):
- NDRG1 (N-myc downstream regulated 1)
- TPT1 (tumor protein, translationally-controlled 1)
- KRT20 (keratin 20)
- GAPDH (glyceraldehyde-3-phosphate dehydrogenase)
- FRY (FRY microtubule binding protein)
- ATP1B1 (ATPase Na+/K+ transporting subunit beta 1)
- CD55 (CD55 molecule (Cromer blood group))
- EGR1 (early growth response 1)
- LOC102724023 (glutamine amidotransferase class 1 domain containing 3B)
- FOSB (FosB proto-oncogene, AP-1 transcription factor subunit)
- MYH14 (myosin heavy chain 14)
- LDHA (lactate dehydrogenase A)
- PLOD2 (procollagen-lysine,2-oxoglutarate 5-dioxygenase 2)
- JUN (Jun proto-oncogene, AP-1 transcription factor subunit)
- PGK1 (phosphoglycerate kinase 1)
- KRT19 (keratin 19)
- ITPKC (inositol-trisphosphate 3-kinase C)
- AGR2 (anterior gradient 2, protein disulphide isomerase family member)
- EPS8 (EGFR pathway substrate 8, signaling adaptor)
- RPS6 (ribosomal protein S6)
- ERO1A (endoplasmic reticulum oxidoreductase 1 alpha)
- PDIA3 (protein disulfide isomerase family A member 3)
- MUC5AC (mucin 5AC, oligomeric mucus/gel-forming)
- RPL35A (ribosomal protein L35a)
- LMO7 (LIM domain 7)
- CYP3A5 (cytochrome P450 family 3 subfamily A member 5)
- POF1B (POF1B actin binding protein)
- ZMYND8 (zinc finger MYND-type containing 8)
- SNTB1 (syntrophin beta 1)
- GNPDA1 (glucosamine-6-phosphate deaminase 1)
- FTH1 (ferritin heavy chain 1)
- RNF213 (ring finger protein 213)
- SCD (stearoyl-CoA desaturase)
- TMEM123 (transmembrane protein 123)
- RPLP0 (ribosomal protein lateral stalk subunit P0)
- MMP7 (matrix metallopeptidase 7)
- ACTG1 (actin gamma 1)
- EZR (ezrin)
- WDR45B (WD repeat domain 45B)
- SERPINA1 (serpin family A member 1)
- EEF1G (eukaryotic translation elongation factor 1 gamma)
- ZSWIM6 (zinc finger SWIM-type containing 6)
- RAB7A (RAB7A, member RAS oncogene family)
- TJP1 (tight junction protein 1)
- SAMD12 (sterile alpha motif domain containing 12)
- LAMA4 (laminin subunit alpha 4)
- FBXO32 (F-box protein 32)
- TRIB1 (tribbles pseudokinase 1)
- SQSTM1 (sequestosome 1)
- EPB41L5 (erythrocyte membrane protein band 4.1 like 5)
- NFKBIZ (NFKB inhibitor zeta)
- FNDC3B (fibronectin type III domain containing 3B)
- EMP1 (epithelial membrane protein 1)
- SLC12A2 (solute carrier family 12 member 2)
- MAML3 (mastermind like transcriptional coactivator 3)
- FOXO3 (forkhead box O3)
- GNAS (GNAS complex locus)
- ERN1 (endoplasmic reticulum to nucleus signaling 1)
- TMEM65 (transmembrane protein 65)
- EXPH5 (exophilin 5)
- MUC13 (mucin 13, cell surface associated)
- GCC2 (GRIP and coiled-coil domain containing 2)
- AREG (amphiregulin)
- LYZ (lysozyme)
- B2M (beta-2-microglobulin)
- S100A6 (S100 calcium binding protein A6)
- KLF3 (KLF transcription factor 3)
- S100A10 (S100 calcium binding protein A10)
- RRBP1 (ribosome binding protein 1)
- SPDYA (speedy/RINGO cell cycle regulator family member A)
- WARS1 (tryptophanyl-tRNA synthetase 1)
- TNFRSF10B (TNF receptor superfamily member 10b)
- ZC3HAV1 (zinc finger CCCH-type containing, antiviral 1)
- CD63 (CD63 molecule)
- HMGA1 (high mobility group AT-hook 1)
- PITPNC1 (phosphatidylinositol transfer protein cytoplasmic 1)
- RPL13A (ribosomal protein L13a)
- PTPRK (protein tyrosine phosphatase receptor type K)
- PPARD (peroxisome proliferator activated receptor delta)
- IRF2BP2 (interferon regulatory factor 2 binding protein 2)
- PKM (pyruvate kinase M1/2)
- TLE4 (TLE family member 4, transcriptional corepressor)
- PCED1B (PC-esterase domain containing 1B)
- TM4SF1 (transmembrane 4 L six family member 1)
- SOX4 (SRY-box transcription factor 4)
- DIAPH2 (diaphanous related formin 2)
- RPS11 (ribosomal protein S11)
- MARCKS (myristoylated alanine rich protein kinase C substrate)
- CRABP2 (cellular retinoic acid binding protein 2)
- GSN (gelsolin)
- ZFHX3 (zinc finger homeobox 3)
- FBXO11 (F-box protein 11)
- ARF4 (ARF GTPase 4)
- P4HB (prolyl 4-hydroxylase subunit beta)
- TMEM45B (transmembrane protein 45B)
- PELI1 (pellino E3 ubiquitin protein ligase 1)
- SLC38A1 (solute carrier family 38 member 1)
- SDCBP (syndecan binding protein)
- EGLN3 (egl-9 family hypoxia inducible factor 3)
- MYADM (myeloid associated differentiation marker)

Gene list: Ivabradine (hydrochloride)_HT-29
Ivabradine (hydrochloride) perturbation in HT-29 cell line (Tahoe Therapeutics)
